# CPC006 SW948 6H-px12-30.0

Organism: Homo sapiens
Source: Enrichr library LINCS L1000 Chem Pert
Set type: genes differentially expressed after treatment with a drug or compound
Resource: https://clue.io/

Up-regulated or higher (147):
- ABCF2 (ATP binding cassette subfamily F member 2)
- ABI2 (abl interactor 2)
- ACAA2 (acetyl-CoA acyltransferase 2)
- ADA (adenosine deaminase)
- ADRA1A (adrenoceptor alpha 1A)
- ALG12 (ALG12 alpha-1,6-mannosyltransferase)
- APOA1 (apolipoprotein A1)
- APOE (apolipoprotein E)
- ARHGAP28 (Rho GTPase activating protein 28)
- ASAP2 (ArfGAP with SH3 domain, ankyrin repeat and PH domain 2)
- ASB4 (ankyrin repeat and SOCS box containing 4)
- BBS4 (Bardet-Biedl syndrome 4)
- C11orf71 (chromosome 11 open reading frame 71)
- CBLL1 (Cbl proto-oncogene like 1)
- CCND1 (cyclin D1)
- CCND2 (cyclin D2)
- CEP72 (centrosomal protein 72)
- CLTB (clathrin light chain B)
- CNMD (chondromodulin)
- COL4A3 (collagen type IV alpha 3 chain)
- COX7C (cytochrome c oxidase subunit 7C)
- CYP1A2 (cytochrome P450 family 1 subfamily A member 2)
- DCN (decorin)
- DDX42 (DEAD-box helicase 42)
- DICER1 (dicer 1, ribonuclease III)
- DOCK6 (dedicator of cytokinesis 6)
- DPF2 (double PHD fingers 2)
- DTNA (dystrobrevin alpha)
- DUSP6 (dual specificity phosphatase 6)
- EDA (ectodysplasin A)
- EDEM1 (ER degradation enhancing alpha-mannosidase like protein 1)
- EDEM2 (ER degradation enhancing alpha-mannosidase like protein 2)
- EHD2 (EH domain containing 2)
- EPS15 (epidermal growth factor receptor pathway substrate 15)
- ESR1 (estrogen receptor 1)
- ETAA1 (ETAA1 activator of ATR kinase)
- EXT1 (exostosin glycosyltransferase 1)
- FAM234B (family with sequence similarity 234 member B)
- FOXC2 (forkhead box C2)
- FOXM1 (forkhead box M1)
- FRZB (frizzled related protein)
- GTPBP8 (GTP binding protein 8)
- HAVCR1 (hepatitis A virus cellular receptor 1)
- HAX1 (HCLS1 associated protein X-1)
- HBB (hemoglobin subunit beta)
- HOXA10 (homeobox A10)
- HSP90B1 (heat shock protein 90 beta family member 1)
- HTR5A (5-hydroxytryptamine receptor 5A)
- HUNK (hormonally up-regulated Neu-associated kinase)
- HUS1 (HUS1 checkpoint clamp component)
- IBTK (inhibitor of Bruton tyrosine kinase)
- ICAM2 (intercellular adhesion molecule 2)
- IFT81 (intraflagellar transport 81)
- IL16 (interleukin 16)
- IL22RA1 (interleukin 22 receptor subunit alpha 1)
- INHBE (inhibin subunit beta E)
- IRS4 (insulin receptor substrate 4)
- ITCH (itchy E3 ubiquitin protein ligase)
- ITGA2B (integrin subunit alpha 2b)
- ITGB1BP1 (integrin subunit beta 1 binding protein 1)
- ITGBL1 (integrin subunit beta like 1)
- ITIH3 (inter-alpha-trypsin inhibitor heavy chain 3)
- JAK3 (Janus kinase 3)
- KCNJ12 (potassium inwardly rectifying channel subfamily J member 12)
- KDM4A (lysine demethylase 4A)
- KDM5B (lysine demethylase 5B)
- KIF18B (kinesin family member 18B)
- KNL1 (kinetochore scaffold 1)
- KRT5 (keratin 5)
- LAMB4 (laminin subunit beta 4)
- LAMP2 (lysosome associated membrane protein 2)
- LDB3 (LIM domain binding 3)
- LGI1 (leucine rich glioma inactivated 1)
- LOX (lysyl oxidase)
- LRPAP1 (LDL receptor related protein associated protein 1)
- LST1 (leukocyte specific transcript 1)
- MAP2K2 (mitogen-activated protein kinase kinase 2)
- MAT2A (methionine adenosyltransferase 2A)
- MBNL1 (muscleblind like splicing regulator 1)
- MEIS3P1 (Meis homeobox 3 pseudogene 1)
- MELK (maternal embryonic leucine zipper kinase)
- MEST (mesoderm specific transcript)
- MIA2 (MIA SH3 domain ER export factor 2)
- MT1G (metallothionein 1G)
- MTMR7 (myotubularin related protein 7)
- MTMR8 (myotubularin related protein 8)
- NBR1 (NBR1 autophagy cargo receptor)
- NCR3 (natural cytotoxicity triggering receptor 3)
- NEMP1 (nuclear envelope integral membrane protein 1)
- NEU2 (neuraminidase 2)
- NPHS1 (NPHS1 adhesion molecule, nephrin)
- NPTN (neuroplastin)
- NUP133 (nucleoporin 133)
- OAZ2 (ornithine decarboxylase antizyme 2)
- OPRM1 (opioid receptor mu 1)
- OSGIN1 (oxidative stress induced growth inhibitor 1)
- PATJ (PATJ crumbs cell polarity complex component)
- PHC1 (polyhomeotic homolog 1)
- PHGDH (phosphoglycerate dehydrogenase)
- PLCE1 (phospholipase C epsilon 1)
- PLEKHH3 (pleckstrin homology, MyTH4 and FERM domain containing H3)
- PLIN3 (perilipin 3)
- POLG2 (DNA polymerase gamma 2, accessory subunit)
- POLR1HASP (POLR1H antisense, pseudogene)
- POU3F2 (POU class 3 homeobox 2)
- PPAN (peter pan homolog)
- PPFIBP2 (PPFIB scaffold protein 2)
- PPIA (peptidylprolyl isomerase A)
- PPIC (peptidylprolyl isomerase C)
- PRCP (prolylcarboxypeptidase)
- PRDM5 (PR/SET domain 5)
- PRPF4 (pre-mRNA splicing tri-snRNP complex factor PRPF4)
- PRPSAP2 (phosphoribosyl pyrophosphate synthetase associated protein 2)
- PRR5 (proline rich 5)
- PRUNE1 (prune exopolyphosphatase 1)
- PTK2B (protein tyrosine kinase 2 beta)
- PTPN22 (protein tyrosine phosphatase non-receptor type 22)
- RAB3GAP1 (RAB3 GTPase activating protein catalytic subunit 1)
- RREB1 (ras responsive element binding protein 1)
- SLC26A1 (solute carrier family 26 member 1)
- SNHG20 (small nucleolar RNA host gene 20)
- SOX11 (SRY-box transcription factor 11)
- TAF5 (TATA-box binding protein associated factor 5)
- TALDO1 (transaldolase 1)
- TANC2 (tetratricopeptide repeat, ankyrin repeat and coiled-coil containing 2)
- TICAM1 (TIR domain containing adaptor molecule 1)
- TMT1A (thiol methyltransferase 1A)
- UBE2C (ubiquitin conjugating enzyme E2 C)
- UBR7 (ubiquitin protein ligase E3 component n-recognin 7)
- WASHC3 (WASH complex subunit 3)
- WSB1 (WD repeat and SOCS box containing 1)
- ZKSCAN5 (zinc finger with KRAB and SCAN domains 5)
- ZNF329 (zinc finger protein 329)
- ZNF783 (zinc finger protein 783)
- ZNF79 (zinc finger protein 79)
- ZNF839 (zinc finger protein 839)
- ZNF84 (zinc finger protein 84)
- ZNF93 (zinc finger protein 93)
- ZNHIT1 (zinc finger HIT-type containing 1)
- ZNHIT2 (zinc finger HIT-type containing 2)
- ZNHIT6 (zinc finger HIT-type containing 6)
- ZNRF4 (zinc and ring finger 4)
- ZP2 (zona pellucida glycoprotein 2)
- ZPBP (zona pellucida binding protein)
- ZRSR2 (zinc finger CCCH-type, RNA binding motif and serine/arginine rich 2)
- ZSCAN12 (zinc finger and SCAN domain containing 12)
- ZYX (zyxin)

Down-regulated or lower (107):
- ABCF3 (ATP binding cassette subfamily F member 3)
- ABHD2 (abhydrolase domain containing 2, acylglycerol lipase)
- ABHD5 (abhydrolase domain containing 5, lysophosphatidic acid acyltransferase)
- ACTB (actin beta)
- ACTC1 (actin alpha cardiac muscle 1)
- ADGRE5 (adhesion G protein-coupled receptor E5)
- ADM (adrenomedullin)
- ADPRH (ADP-ribosylarginine hydrolase)
- ADRB2 (adrenoceptor beta 2)
- ADSL (adenylosuccinate lyase)
- AKR1C1 (aldo-keto reductase family 1 member C1)
- ALDH4A1 (aldehyde dehydrogenase 4 family member A1)
- ALX3 (ALX homeobox 3)
- ANK1 (ankyrin 1)
- ANXA11 (annexin A11)
- AP3S2 (adaptor related protein complex 3 subunit sigma 2)
- AQP1 (aquaporin 1 (Colton blood group))
- ARHGAP25 (Rho GTPase activating protein 25)
- ARPP19 (cAMP regulated phosphoprotein 19)
- ASAP3 (ArfGAP with SH3 domain, ankyrin repeat and PH domain 3)
- ASPH (aspartate beta-hydroxylase)
- ATF6 (activating transcription factor 6)
- ATP6V0A2 (ATPase H+ transporting V0 subunit a2)
- B4GALT1 (beta-1,4-galactosyltransferase 1)
- BCAT2 (branched chain amino acid transaminase 2)
- BLK (BLK proto-oncogene, Src family tyrosine kinase)
- BLOC1S1 (biogenesis of lysosomal organelles complex 1 subunit 1)
- BMP1 (bone morphogenetic protein 1)
- BNC1 (basonuclin zinc finger protein 1)
- C6orf62 (chromosome 6 open reading frame 62)
- CACNB1 (calcium voltage-gated channel auxiliary subunit beta 1)
- CALM1 (calmodulin 1)
- CALR (calreticulin)
- CAMLG (calcium modulating ligand)
- CCL18 (C-C motif chemokine ligand 18)
- CCL22 (C-C motif chemokine ligand 22)
- CCL5 (C-C motif chemokine ligand 5)
- CD163 (CD163 molecule)
- CD209 (CD209 molecule)
- CDC14B (cell division cycle 14B)
- CDC25B (cell division cycle 25B)
- CHCHD7 (coiled-coil-helix-coiled-coil-helix domain containing 7)
- CHI3L1 (chitinase 3 like 1)
- CHIC2 (cysteine rich hydrophobic domain 2)
- CHKA (choline kinase alpha)
- CIB2 (calcium and integrin binding family member 2)
- CNOT6 (CCR4-NOT transcription complex subunit 6)
- CNTLN (centlein)
- CNTNAP1 (contactin associated protein 1)
- COPB2 (coat protein complex I subunit beta 2)
- COPS8 (COP9 signalosome subunit 8)
- CPM (carboxypeptidase M)
- CRIPT (CXXC repeat containing interactor of PDZ3 domain)
- CRY1 (cryptochrome circadian regulator 1)
- CRYZ (crystallin zeta)
- CTBP2 (C-terminal binding protein 2)
- CTNNA1 (catenin alpha 1)
- CYLD (CYLD lysine 63 deubiquitinase)
- DAXX (death domain associated protein)
- DDR2 (discoidin domain receptor tyrosine kinase 2)
- DDX17 (DEAD-box helicase 17)
- DEPDC5 (DEP domain containing 5, GATOR1 subcomplex subunit)
- DHRS2 (dehydrogenase/reductase 2)
- DKC1 (dyskerin pseudouridine synthase 1)
- DKFZP547G183
- DNAH17 (dynein axonemal heavy chain 17)
- DNAJC4 (DnaJ heat shock protein family (Hsp40) member C4)
- EAF2 (ELL associated factor 2)
- EHMT1 (euchromatic histone lysine methyltransferase 1)
- EIF1AX (eukaryotic translation initiation factor 1A X-linked)
- EPRS1 (glutamyl-prolyl-tRNA synthetase 1)
- EXTL1 (exostosin like glycosyltransferase 1)
- FAM222B (family with sequence similarity 222 member B)
- FEZ2 (fasciculation and elongation protein zeta 2)
- FFAR2 (free fatty acid receptor 2)
- FIS1 (fission, mitochondrial 1)
- FMO2 (flavin containing dimethylaniline monoxygenase 2)
- FUBP1 (far upstream element binding protein 1)
- GATA2 (GATA binding protein 2)
- GSTZ1 (glutathione S-transferase zeta 1)
- GTF2H4 (general transcription factor IIH subunit 4)
- GTSE1 (G2 and S-phase expressed 1)
- HBS1L (HBS1 like translational GTPase)
- HEG1 (heart development protein with EGF like domains 1)
- HESX1 (HESX homeobox 1)
- HGFAC (HGF activator)
- HNRNPL (heterogeneous nuclear ribonucleoprotein L)
- IGFBP1 (insulin like growth factor binding protein 1)
- IKBKE (inhibitor of nuclear factor kappa B kinase subunit epsilon)
- IQGAP1 (IQ motif containing GTPase activating protein 1)
- LSR (lipolysis stimulated lipoprotein receptor)
- MYDGF (myeloid derived growth factor)
- OGFOD3 (2-oxoglutarate and iron dependent oxygenase domain containing 3)
- OXA1L (OXA1L mitochondrial inner membrane insertase)
- PGCKA1 (PDCD10 and GCKIII kinases associated 1)
- PHKB (phosphorylase kinase regulatory subunit beta)
- PLXND1 (plexin D1)
- PPAT (phosphoribosyl pyrophosphate amidotransferase)
- SBSPON (somatomedin B and thrombospondin type 1 domain containing)
- SDHAF3 (succinate dehydrogenase complex assembly factor 3)
- SKIC2 (SKI2 subunit of superkiller complex)
- SLC25A14 (solute carrier family 25 member 14)
- SLC25A16 (solute carrier family 25 member 16)
- SMNDC1 (survival motor neuron domain containing 1)
- SOX11 (SRY-box transcription factor 11)
- ZNF768 (zinc finger protein 768)
- ZSCAN5A (zinc finger and SCAN domain containing 5A)
